Gene list: BRD-K20755323_-666_VCAP_24.0_h_40.0_um
Species: Homo sapiens
Database: Harmonizome dataset LINCS L1000 CMAP Signatures of Differentially Expressed Genes for Small Molecules
Set type: small molecule perturbation
Association: gene-small molecule associations by differential expression of gene following small molecule perturbation
Measurement: gene expression by L1000 assay

Increased expression (201):
1060P11.3, AARS1, ABCB6, ABCC3, ABCC5, ABCG2, ABHD4, ACKR3, ADM, AGR2, AKR1B10, AKR1C1, AKR1C2, AKR1C3, ALDH3A1, ANXA1, ANXA10, ANXA5, AOPEP, ARHGEF2, ARMCX3, ASPH, ATF3, ATF4, AZGP1,
B4GALT4, BAMBI, BHLHE41, BLVRB, BTG1, BTG2, CALCOCO2, CANX, CARS1, CBR3, CCPG1, CD163, CD36, CDKN1A, CEBPB, CEBPG, CLIC4, CPD, CRABP2, CREB3L2, CRELD2, CSTA, CTH, CYB5R2, CYP1A1,
CYP1B1, DDIT3, DDIT4, DHRS3, DNAJB2, DNAJB9, DNAJC10, DST, EDEM1, EEIG1, EFS, EGF, EIF2AK3, EIF4EBP1, EPRS1, EPS8, FABP4, FAM114A1, FGFR1, FHL1, FKBP11, FNDC3B, FOXO4, FRY, G6PD,
GABARAPL1, GCLC, GCLM, GCNT3, GFPT1, GOLGB1, GPRC5A, GPX2, GRB10, GTPBP2, HBB, HDLBP, HERPUD1, HEY1, HMOX1, HOOK2, HSP90B1, HSPA13, HTATIP2, HYOU1, ID1, IFRD1, IGFBP3, IGFBP5, IRS2,
ISG20, JUN, KDELR2, KDELR3, KLF4, KRT15, KYNU, LGALS3, LRP10, LY96, MAGED2, MANF, MAP1B, MAPK6, MBNL2, ME1, MFAP5, MIR22HG, MLLT11, MSX2, MTHFD2, MYO10, NEBL, NFE2L1, NIBAN1,
NQO1, NRCAM, NUCB2, NUPR1, P2RX4, PDIA6, PFN2, PGD, PIR, PLBD1, PLIN2, PLPP3, POLD4, PPARG, PRSS16, PSAP, PSAT1, PXDC1, RCAN1, RHOQ, RIOK3, RIT1, RTN4, S100P, SARS1,
SCGB2A2, SDC2, SEC24D, SEL1L, SERP1, SERPINA3, SGK1, SH3GLB1, SLC1A4, SLC2A10, SLC33A1, SLC38A1, SLC3A2, SLC7A11, SLC7A7, SMAD3, SORBS1, SRPRA, SSR2, STC2, SYNE3, TALDO1, TFF1, TGFBI, TMED10,
TMEM100, TMEM45A, TMEM47, TPBG, TPD52L1, TRAK2, TRAM1, TRIM16, TXNRD1, UCHL1, UCP2, UFM1, UGDH, USO1, USP3, UST, VAT1, VEGFA, VLDLR, WIPI1, WNT5A, WSB1, XBP1, XPOT, YIPF6,
YPEL5

Decreased expression (183):
ABCC4, ACOT7, ADIRF, AHCY, AK4, ARL6IP1, ASPM, ATAD2, ATP1A1, ATP5IF1, ATP6V0E2, AURKA, B3GNT1, BAZ1A, BIRC5, BOP1, BST2, BUB1, C1QBP, C7, CCDC85B, CCL20, CCNA2, CCND1, CCNF,
CD320, CDC25A, CDC45, CDC7, CDH11, CDK4, CENPA, CENPE, CENPF, CENPU, CFB, CHEK2, CKB, CKS2, CSE1L, CTPS1, CUX2, DBF4, DCXR, DDX3Y, DHCR24, DHFR, DKK1, DLGAP5, DNAJA1,
DSCC1, DTL, DUT, EBP, EFEMP1, ENC1, ESPL1, EXOSC4, EZH2, FANCI, FAS, FASN, FEN1, FERMT1, FJX1, GALNT11, GCH1, GINS1, GINS2, GPX1, GRSF1, GTSE1, GUCY1A1, GUCY1B1, H2AX,
H2BC9, H4C3, HELLS, HLF, HMMR, HPRT1, HSP90AA1, ICMT, IFI6, IFIT1, IFITM1, IFITM2, IFITM3, IGFBP7, JPT1, KAZN, KDM5D, KIF15, KIF18B, KIF20A, KIF2C, KLK7, KPNA2, LGALS3BP, LIG1,
LMNB1, LOC100505650, LSM4, LY6E, MAD2L1, MCM2, MCM4, MCM5, MCM6, MKI67, MRPL12, MT1E, MYC, NAA15, NCAPD3, NCAPG, NCAPH, NDC80, NDUFA3, NEFH, NME1, NME4, NOLC1, NOP56, NPY,
NREP, NUP210, NUP85, P4HTM, PAFAH1B3, PAICS, PBK, PCNA, PHB1, PLAGL1, PLK1, PLK4, PNP, POLD2, POLE2, POLR1G, POLR2L, PPA1, PPIH, PRC1, PRPS2, PTGDS, QDPR, RAB40B, RANBP1,
RELN, RGS4, RRM2, RRS1, RUVBL1, SLBP, SMARCA4, SMC4, SNRNP25, SPC25, SPON1, SQLE, SRSF6, SRSF7, STMN1, SUV39H1, TACC3, TARP, TMPO, TOP2A, TPX2, TRIM14, TRIP13, TSPAN4, TSPYL4,
TUBB, TUBB4B, TYMS, UBE2C, UBE2S, UNG, WDR12, ZWINT
